# Transciptome 18 Breast Llines GSE152102 2

Organism: Homo sapiens
Source: Enrichr library RNAseq Automatic GEO Signatures Human
Set type: genes differentially expressed between conditions of a GEO RNA-seq study

Up-regulated or higher (250):
ABCB6, ABCC5, ABLIM1, ACAA1, ACOX1, ADAR, ADCY6, AGR2, ALDH2, AMOTL1, ANXA6, AP000769.1, AR, ARFGEF3, ARFIP2, ARHGAP35, ATAD2, ATP8A1, BCAS1, BLCAP, BLTP2, BPTF, BZW2, C3orf70, CA12,
CADM1, CAMK2G, CASC3, CCDC47, CCDC6, CCN2, CDC6, CDK12, CGNL1, CHAMP1, CKMT1A, CKMT1B, CLMN, CLU, CNDP2, CORO2A, COXFA4, CPE, CPM, CPNE3, CPPED1, CPS1, CPT1A, CRABP2, CREB3L2,
CREB3L4, CSAG1, CSNK2A1, CTNNA1, CTNND2, CTSA, CUL4A, CUX1, CXXC5, DDAH1, DECR1, DENND2D, DERL1, DHCR24, DHRS2, DIO2, DOP1B, DUSP1, EEA1, EFHD1, EFR3B, EIF3C, EIF3H, EIF4EBP2, ELAPOR1,
ELMO1, EMP2, EPAS1, EPB41L1, ERBB2, ERBB3, ESYT2, EXPH5, EZR, FBL, FBP1, FBXL20, FGFR2, FKBP1A, FOXA1, FOXN3, FREM2, FXYD3, GALNT10, GATAD2B, GJA5, GLDC, GLUL, GPD1L, GPNMB,
GRHL1, GSDMB, GSTM3, H1-0, HERC1, HERPUD1, HILPDA, HK2, HSPA4L, IGFBP5, IL6R, INHBB, ITGB5, JPH1, KDM7A, KIAA0040, KIAA1217, KIF16B, KITLG, KLHDC10, KMT2C, KRT18, LAMB1, LARP1, LNPEP,
LPCAT1, LRRFIP1, LTBP1, MAGEA12, MAGI3, MAL2, MARCHF6, MED1, MEST, MIEN1, MOB3B, MRPL13, MRPS30, MSL1, MUC16, MXRA5, MYD88, MYORG, NAV1, NBN, NCOA6, NDRG1, NDRG3, NDUFA5, NDUFB9,
NEBL, NFIA, NPR3, NUDT4, NUFIP2, ORMDL3, PADI2, PALS2, PBX1, PCBP2, PEG10, PHACTR2, PIGS, PPM1H, PPT1, PRKCD, PRLR, PRRC2C, PSAP, PSMC5, PSMD3, PSMF1, PXMP4, QPRT, RAB15,
RAB3D, RBM28, REEP5, REXO1L1P, RHOB, RHOU, RNF213, RNF216, RPL23AP42, RPN2, S100A14, S100A4, SASH1, SCGB2A2, SCIN, SEC24C, SEMA3C, SEMA3E, SERHL2, SERINC5, SH3BP4, SHTN1, SLC15A1, SLC16A2, SLC39A11,
SMARCE1, SND1, SNTB1, SNX27, SORL1, SPECC1, SPTLC2, SRP68, SRXN1, SSH2, STARD3, STAT3, STOM, SUPT6H, TACC2, TAOK1, TAX1BP1, TBC1D20, TBC1D30, TBC1D31, TC2N, TCAF1, TDRD1, TEX2, TFAP2C,
TGFB3, TM9SF2, TMED10, TNRC6C, TOB1, TP53INP2, TPD52, TRPS1, TSC22D3, TSLIG3A, TSPAN13, TTC39A, UBAP2L, UBE2V1, UBL3, UCP2, UQCC1, VTCN1, WIPF2, XBP1, XYLT1, ZBTB10, ZHX1, ZNF217, ZNF704

Down-regulated or lower (250):
ABCC4, AC013461.1, ACO1, ACSL4, ADGRF1, ADRB2, AGPS, AKAP12, AKR1B1, ALDH1A3, AMIGO2, ANTXR1, ANXA1, ANXA3, ATP6V1B2, AXL, BBX, BCAT1, BCL2A1, BIRC3, BMAL2, BNC1, C3, CAV1, CAV2,
CBFB, CCDC71L, CCDC88A, CCL3, CCL4, CCNA2, CD109, CD44, CDC27, CDCP1, CDH1, CDH13, CDH2, CDK6, CEP170, CHMP1B, CHST3, CIBAR1, CLDN1, CLDN12, CLIP4, CLMP, CMTM6, CNTLN, CNTNAP2,
COL8A1, COXFA4L3, CSGALNACT1, CTSB, CTSC, CXCL1, CXCL2, CXCL3, CXCL6, CXCL8, CYBRD1, DCBLD1, DCBLD2, DCTD, DDX60L, DPYSL2, DSC3, DTX3L, DYNC1LI2, DZIP1L, EDN1, EHF, EIF3E, EIF3M, EMP1,
ERAP2, ERO1A, ERRFI1, ESRP1, ETS1, ETV6, EXT1, EXT2, F3, FADS1, FBN1, FDCSP, FERMT1, FLT1, FN1, FRMD6, FSTL1, FTH1, GDA, GNE, GOLGA8A, GOLT1B, GPRC5A, GRAMD1B, GREM1,
HAS2, HDAC9, HGSNAT, HLA-A, HTRA1, ICAM1, IGFBP3, IL13RA2, IL1A, IL1B, IL36G, INHBA, IST1, ITGA1, ITGA6, ITGB1, ITGB8, JAG1, KIRREL1, KLHL5, KRT5, KYNU, LAMA3, LAMC1, LAMC2,
LAPTM4B, LCN2, LRP12, MAD2L1, MAP4K4, MCTP2, MEX3C, MICB, MOCOS, MSN, MXRA7, MYL12A, MYO1B, NAE1, NAPG, NCOA7, NEDD4L, NETO2, NFKBIZ, NIBAN1, NIP7, NNMT, NRIP1, NRP2, ONECUT2,
OSMR, OVOS2P, PALLD, PAPPA, PARP14, PARP4, PDE4B, PDE8A, PDP1, PGM2L1, PHLDA1, PHLDB2, PLAT, PLAU, PLOD2, PLSCR1, PLXDC2, PMAIP1, PPBP, PRDM1, PRKAR2B, PRKD3, PSIP1, PSMD7, PTDSS1,
PTGFR, PTPN2, PTPRD, PTPRG, PTPRM, RAB8B, RARRES1, RASSF8, RBP1, RCN1, RECQL, RFWD3, RNMT, RP11-382A20.3, RP11-726G1.1, RP5-862P8.2, S100A2, S100A7, S100A8, S1PR1, SACK1B, SAT1, SAV1, SERPINA3, SERPINB1,
SERPINB2, SERPINB3, SERPINB4, SERPINB6, SERPINB7, SH3KBP1, SH3TC2, SINHCAF, SLC16A1, SLC25A37, SLC39A14, SLC39A8, SLC43A3, SLFN5, SMAD4, SOD2, SOX4, ST6GALNAC5, STEAP4, STRIP2, SVIL, SYT14, TGFA, TGFB2, TGFBI,
THBS1, THOC3, TLE4, TM4SF1, TMEM35B, TMSB4X, TNC, TNFAIP3, TNFAIP6, TNFRSF10B, TNFRSF21, TPM4, TRPA1, UGCG, UGT8, VIRMA, VMP1, WNT5A, YES1, ZC3H12C, ZDBF2, ZNF462, ZNF532, ZNF714, ZNF91

Study: GSE152102
